MYC (DataSet_03_178)
Homo sapiens, KnockTF

Method: differential expression after knockdown or knockout of a transcription factor or cofactor; direction is not given

Most changed genes, in the source's order (500):
IGFBP7, MAMDC2, TGFB1I1, IGFBP3, FILIP1L, CTHRC1, HAS2, INHBA, COL15A1, MMP9, SLC27A2, MMP7, CH25H, WIPI1, LRRC17, SYNC, VCAM1, LIF, PTPRZ1, SAMD9L, CCL5, CCL2, GPR137C, IL6, KISS1R,
GABRA5, PROK2, RSAD2, LTBP2, MYLK, SLC2A10, SCN3A, YPEL5, DKK3, MXRA5, FAM114A1, WNT5A, SERPINE1, CSPG4, CXCL11, SLC19A3, ABAT, NCKAP5, CXCL1, CCDC80, MEOX1, CDH11, MICAL1, GJB2, POLR3G,
PCDHB14, TDO2, ANKLE1, GBP3, ECM1, DUSP6, IGDCC4, SLC25A19, GRB14, SLFN5, SNHG4, COL5A3, ZFP36L1, EPCAM, LPAR3, TEX15, RASGRP1, TNFAIP3, SCG2, MVP, CR2, JAG1, COL6A2, KCNJ15, SLC1A6,
FBLIM1, FBXL13, TMEM87B, MN1, HOXD13, SLC7A5, PTGS2, PLK2, PDZD2, PLSCR4, JPH1, KIF21B, PLAU, NTN4, RHOJ, GLDC, H4C8, CARD16, SFXN4, PAPPA, SLC16A10, NPW, IL1R1, SRPX2, RNF125,
SPOCD1, RGS16, COL1A1, DCBLD2, KCTD12, KRT75, GBP1, MATK, KCNK2, MCRIP2, DUSP9, AHNAK2, ABCA1, SIGLEC15, P2RX5, RIPPLY2, SHC4, LRRN3, PAQR5, ZDHHC23, SLC46A3, OLFML3, LOX, CYS1, FRMD3,
GLIPR1, LPL, OPTN, NOP16, FN1, SLCO4A1, AFAP1L2, LONRF3, PLXNC1, COBL, THBS2, RCC1, CXCL10, DUSP2, PCDHB15, IRAK2, CPA4, TMEM52, TAGLN, SLC6A15, SORBS2, NUCB2, RCAN2, SNAI2, GAS1,
NFKBIZ, SLC29A1, LY96, SCARB1, CD82, EFEMP2, TNFSF4, ADGRE2, ZNF329, MATR3, FOXD1, POLR3K, ZNF556, LRP10, ATP2B4, IL4I1, LIPG, COL4A1, CDKN1A, MAGED2, KCNJ8, TAC1, CAMKV, ZCCHC24, LBH,
TP53INP2, PHF11, HINT3, RNASE4, OLIG2, RRP9, SOX8, DOK5, KRT14, LIN28B, SELENOM, MMP10, MYC, GIMAP2, FBN1, SEC24D, DNAJC12, COL5A1, MCOLN2, CNTNAP2, TRAP1, TXLNG, CLIP2, NOB1, GLB1L2,
LOXL3, CSRP1, LYAR, PRSS23, DUSP10, SLC6A8, CTSB, MYBBP1A, TNFSF10, H2BC4, JAG2, PHLDB2, CMPK2, EPAS1, H2AC6, NLE1, AMIGO2, ATL1, CCNG2, RABEPK, ENPEP, LYPLA1, COL3A1, SLC16A9, PHLDA1,
SYTL2, TGFBR2, CD320, ARL4C, DLEU1, EDN1, DUSP1, TERT, ARFGAP3, NPM3, LAMB3, GPR63, POLR1E, SPP1, EDNRA, SAT1, IRF9, BNIP3L, IFRD2, HBP1, OLFML2A, SRM, KCNN2, DDAH2, TGFB2,
TP53INP1, SLC16A14, EXOSC5, EDIL3, USP51, LOC100132891, STMN2, ITGA5, PSMB9, ARHGEF6, TNC, ESX1, ZNF610, SAMD9, ZNF485, WDFY1, HMCN1, ZNF658, IGFBP5, KCNQ4, SYNGR2, DDX60, MYB, PRICKLE2, CBLB,
LAMC1, ADAM12, AP1S3, S100A3, HSPA4L, CCND2, JUP, SYNPO, CTSO, SH3BGRL3, TAF4B, NT5E, AMPH, IL11, TNFRSF9, ARC, PNRC1, FERMT1, RRAS, KDELR3, RCBTB2, HECW2, DDX60L, MAP3K21, GRPEL1,
NME1, EBI3, DMKN, TCF19, HTRA1, ZNF268, IRS1, TBC1D8B, CNIH3, STING1, NOLC1, IL15, LOXL1, TTLL12, PAM16, PDGFC, OAS1, COL6A1, TIMP2, IL7R, OSR2, ACTA2, ITM2C, PPIF, LAMB2,
S1PR3, MIX23, IMP4, FOXS1, PDCD2L, NES, POLR1B, NTHL1, CCDC88C, SSPN, SCG5, RCAN1, ZBTB20, RAI2, UGT8, MCAT, SDCBP, SCG3, SLC26A2, FXYD6, RGS4, GPD1L, ITGB3, COXFA4L3, BGN,
ARHGEF40, BEX4, DYNC1I1, TPBG, EMP1, NAGK, PPAT, SLCO2A1, MRTO4, DCHS1, DNAJB5, SLITRK4, MLLT11, DISP2, BTBD8, PAMR1, POLR1G, FRMD6, GFPT2, BCL6, PUS1, FKBP11, ZMAT1, MMP2, DNASE1L1,
MRPS12, ADAT2, ASPNAT, E2F5, NPHP3, TMEM45A, GBP2, TPD52L1, MDK, RHOC, CASP7, COL4A6, DMRT1, RAB3B, POLR2F, WDR4, SPRY2, CARD6, SYT11, WNT2B, GSN, VWA5A, FBXL7, TWNK, ARHGAP31,
TLCD1, MIR3682, PTX3, GNAI2, MARS2, H2BC21, MGST1, TNFRSF8, NMI, HBEGF, ZNF165, TCIRG1, WDR3, SLC1A5, DYNLT3, ENC1, METTL2B, SLC67A1, STK17B, TP53I3, C8orf33, CDKL1, STXBP6, RGS3, ANKRD1,
IGFBP6, SPARC, ANGPTL2, DUS3L, NAF1, ERRFI1, THAP4, CABLES2, PDE1C, GALNT13, PLAT, DKK1, DVL1, ANXA6, IGFBP4, LOXL2, ZNF117, RPL22L1, THBS1, COL7A1, SNN, CTRL, ARMCX3, BAMBI, LGR5,
UQCC3, TMCO1, CAMK2N1, TRMT1, PPARGC1B, ARRB2, CAPN2, CCDC86, PAPLN, ANXA1, RHPN2, EN2, ARMCX1, DNAJC3, SLC44A2, PDP1, PODXL2, FLJ16779, GBP4, NDUFAF4, LRFN1, C5, SLC25A33, C8orf48, MRPS26,
MRPS34, CXCL3, ULBP2, ALKBH2, GREM1, SENP7, ZNF423, SHFL, JAKMIP1, ATP8A1, MICAL2, SULF1, TIE1, SNX21, NOP2, CKB, TCF24, FKBP1B, ADGRG1, JDP2, ARID5B, RSL1D1, MAGED1, LMCD1, ANO4
